Set: CPC014 VCAP 6H-BRD-A68739437-10.0
Species: Homo sapiens
Database: Enrichr library LINCS L1000 Chem Pert
Set type: genes differentially expressed after treatment with a drug or compound
Resource: https://clue.io/

Up-regulated or higher (39):
HAX1, RAD50, CDK13, PAX8, BRCA2, INKA2, KCNK1, BCL7C, NAXD, C1orf116, CIZ1, NOTCH1, AGPAT4, SZRD1, KCNK7, ARHGAP28, ZNF862, EI24, P4HA2, CYP2A7, ODR4, MYLK, H2BC4, ZNF83, CCND2,
CD8B, CDK2, SKP1, EP400, TAF1A, CLTA, HBB, CASP10, APOC4, EPS8L1, ZNF821, C1QA, CA12, PTPN21

Down-regulated or lower (25):
ABCA5 ADRA1A AKT1 ANKRD12 ARHGAP15 ARPC2 AVEN AXIN1 CALU CD81 CLN3 CORIN DEFB1 DLEC1 DRAP1 EPAS1 GFAP GID8 GPR65 HAVCR1 HBB IL16 KAT8 PMS2P5 XYLB
